Organism: Homo sapiens
Source: Enrichr library LINCS L1000 Chem Pert
Set type: genes differentially expressed after treatment with a drug or compound
Resource: https://clue.io/

Up-regulated or higher (29):
AGTR1, APOLD1, BCL2A1, CDKN1A, CDKN1B, CYP1B1, DUSP10, EGR1, EGR3, ERBB4, FOSB, GDF15, H3-3B, HBB, ICAM1, NFKBIA, NR4A1, NR4A2, NR4A3, PDE4B, PDLIM5, PHLDA1, PON1, PON3, RGS1,
SIK1, SPTSSA, TIPARP, ZFP36

Down-regulated or lower (23):
AKR1B1 AKR1C3 CCL5 COL1A2 CX3CR1 DKK3 DSG2 EIF5 ERBB2 GPX3 HMOX1 JAG1 KRT18 MATN2 NUPR1 PLAAT1 PLBD1 PODXL SLC38A1 SPARC TSPAN4 TSPAN8 YBX3

Gene list: LJP005 BT20 3H-dovitinib-10
